# D-Tubocurarine Chloride-0.033 mg/kg in Saline-Rat-Heart-5d

Organism: Rattus norvegicus
Source: Enrichr library DrugMatrix
Set type: genes differentially expressed in rat or human cells and tissues after a compound
Resource: https://ntp.niehs.nih.gov/drugmatrix/

Up-regulated or higher (312):
Abra, Ackr3, Acot13, Acta1, Acta2, Adam15, Adora3, Adprhl1, Akr1b1, Alas1, Alkbh3, Ankrd13c, Anp32a, Anxa1, Anxa5, Apln, Arf4, Arid2, Atf3, Atp1b3, Atp2b1, Atp5mf, Atp5pb, Atp5po, Baat,
Bag3, Bcas2, Bckdhb, Bola3, Bpnt1, Bri3, Bsg, Btg2, Bzw2, C19h1orf198, C7h8orf82, Calm2, Calm3, Cand1, Capn15, Casq2, Cav1, Cav3, Ccdc141, Ccdc86, Ccl2, Ccl6, Ccn2, Ccni, Cd36,
Cd48, Cd63, Cdc42, Cdc50a, Cdh13, Cdkn1a, Cebpd, Cfl1, Chchd3, Chpt1, Chst10, Ckm, Cldnd1, Cltc, Cmbl, Cnn3, Col4a1, Coq3, Coq5, Cox8b, Cpt2, Cs, Csrp1, Csrp3, Ctbp1,
Cxxc5, Cyp51, Ddc, Ddit4l, Ddx1, Dennd5a, Depp1, Desi2, Dhrs7c, Diaph1, Dlat, Dnaja2, Dnlz, Dpm2, Egln3, Eif4a1, Eif4e, Eif4ebp1, Eif5, Eif5b-ps1, Eln, Enc1, Esam, Fads3, Fam111a,
Fam162a, Fgf9, Fhl1, Fkbp1a, Fmc1, G0s2, Gadd45a, Gclm, Gda, Gfm1, Ghdc, Gja1, Glod5, Gpc1, Grpel1, Hacd1, Hadh, Hadhb, Hcfc1r1, Hmga2, Hmgn1, Hnrnpk, Hprt1, Hrg, Hspa5,
Hspb7, Hspb8, Hspbp1, Hspe1, Idh3a, Idh3g, Ier2, Ifngr1, Ifrd1, Itgb1bp2, Kdelr1, Kdelr2, Lamp1, Lamtor1, Laptm4b, Ldha, Ldhal1, Ldhb, Lgals1, Lgals3, Lhfpl6, Lix1l, Lmcd1, LOC120102456, Lrpprc,
Lyve1, Mcrip2, Mdh2, Me3, Mfap5, Mfn1, Mgp, Mlip, Mmp2, Mpc1, Mrpl16, Mrpl17, Mrpl18, Mrpl28, Mrpl32, Mrpl43, Mrpl50, Mrps30, Mxd4, Myadm, Myh9, Myl3, Mypn, Ndfip1, Ndrg4,
Ndufa5, Ndufaf3, Ndufb11, Ndufb2, Ndufb8, Ndufs2, Ndufs7, Ndufv2, Nedd8, Nid2, Nlgn2, Npm1, Nptxr, Oxr1, Pank4, Park7, Pdlim1, Pdlim3, Pecr, Pfkm, Pgk1, Phlda1, Pkdcc, Pkp2, Plaat3,
Plpp7, Pnrc2, Popdc2, Ppif, Ppp1r14c, Ppp1r3c, Ppp2ca, Ppp3r1, Prdx1, Prkar1a, Psma1, Psma4, Psma6, Ptcd3, Rab11a, Rab12, Resf1, Retreg1, RGD1561181, Rgs5, Rheb, Rhoa, Rhoc, Rnase4, Rnasek,
Rnpep, Rpl10a, Rpl12, Rpl23, Rpl32, Rpl39, Rpl6, Rps10, Rps17, Rps19, Rps20, Rps6, Rpsa, Rrad, RT1-DMb, Rtl8a, Rxrg, Schip1, Scn1b, Scn4a, Scn7a, Sdcbp, Sdf4, Sirt5, Slain2,
Slc16a1, Slc25a4, Smarcd3, Snrnp200, Snrpb, Snw1, Sparcl1, Spink8, Spop, Srrm2, Srsf3, Ssr2, Stard7, Stat3, Stmp1, Strn4, Stt3b, Stx7, Sub1, Suclg1, Tacr1, Tagln2, Tarbp2, Tfrc, Tgm2,
Timm13, Timm23, Timm8a1, Tm4sf4, Tmem11, Tmem14c, Tmem212, Tnfrsf12a, Tnni3, Tpd52l1, Tpm4, Tppp3, Trappc13, Trex1, Trim35, Tsc22d1, Tspan12, Tuba1b, Tubb4b, Txnip, Ucp2, Uqcrc2, Uqcrh, Vdac2, Vim,
Vps37a, Vps51, Washc3, Wdr1, Wdr18, Xirp1, Ybx1, Ybx3, Ywhah, Zbtb7a, Zfp189, Zfp91

Down-regulated or lower (288):
Wipf1 Trim72 Psme1 Inpp5f Rab31 LOC685548 Sdhb Hspa8 Col6a3 Smap2 Slc6a18 Ppp1r9b Ubl3 Mepce Nudt18 Cryab Ndufaf8 Pkig Vegfb Casq1 Ankrd46 Atp5f1d Gdi2 Fitm1 Slc12a7
Ptp4a3 Hmgb1 Ppp1r18 Smyd2 RT1-Da Abcb6 Nfib Taf4 Oser1 Adamtsl4 Jun Lamb2 Rbpms2 Dennd2b Cox7a2l Pdp1 Napa Snx33 Uhrf2 Rpp14 Mims1 Cox7b Hbs1l Hand1 Dst
Guk1 Atp5f1c Gmppa Raly Map2k5 Selenow Itm2c Tnfsf12 Pdk2 Fbxo9 Cdv3l1 Acadm Mmp14 Hhatl Rnf114 Pnpla2 Btbd1 Acaa2 Bckdk Gc Sorbs2 Hk1 Nudt3 Secisbp2l Baiap2
Sptbn1 Slpi Ppp2cb Glul Irf9 Cul3 Csde1 C20h6orf136 Agl Hibadh Tcf4 Pts Wsb2 Id3 Arl6ip5 Tle5 Hccs Rgr Gask1b Trak2 Acss2 Sft2d1 Nrep Mylk3 Mrps14
Mfge8 Cpt1b Sparc Plec Lias Man1a1 Smc1a Mllt10 Kgd4 Fh Ibsp Rhot1 Rapgef5 C1qbp Rnf10 Igfbp5 Ptpn11 Tpp1 Serbp1 Tent4b Cisd1 Mrps23 Pfdn1 Prc1 Tmem38a
Zfp219 Rec114 Top1 Mag Thada Acadl Cacna2d1 Acads Gpcpd1 Gabarap Dmrt2 Sf3b2 Macrod1 Bach1 Phospho1 Khk Acacb Psmd4 Slc4a3 Tspan3 Dusp7 Etfb Tsc22d4 Lrrfip1 Ndufa3
Lum Tmem147 Fitm2 Vdac3 Txndc15 Adra1b Afg3l2 Hspb6 Atp5f1a Anp32e Isg20l1 Rab11b Slc25a3 Tjp1 Arl2bp Zfp36l1 Clpx Lman1 Rere Fbxw5 Mllt6 Ets2 Sypl1 Actn2 Lmod2
Akap17a Plbd1 Hopx Zfp638 Ntmt1 Atp1b1 Cox10 Atp5mc2 Cidea Wbp1l Hip1 Eef1b2 Cstb Tmpo Dram2 Plcg1 Adam10 Cacybp Lcp1 Ndufb5 Mcee Sorbs1 Churc1 Wdr13 Notch1
Tsen34 Rraga Faap24 Ugp2 Nudt4 Mrfap1 Ctsh Babam2 Ccnd2 Dlg1 Obscn Crat Fhl2 Retsat Pias1 Dcn Cox6a2 Snx5 Timm10 Acot9 Prph C18h18orf32 Tns1 Bnip3l Usp28
Tardbp Amfr Perp Coa5 Cpt1a Nipsnap1 Pan3 Mrpl41 Nap1l4 Cavin2 Gbe1 Dio1 Ldb3 Ccng1 Gnb1 Zeb1 Nnt Pcsk7 Clcn1 Echs1 Dsp Igfbp6 Anpep Zfand6 Ebf3
Cep85 Stxbp3 Lsm14a Tmem50b Prp2 Mybpc3 Clk4 Atp5mc1 Tmem256 LOC690109 Pth2r Atp5mc3 Gars1 Cpeb4 Pgap6 Ipo13 Pde4dip Papss1 Zfp644 Itga7 Cops6 Ak3 Pyroxd2 Hrc Sumo3
Ywhag Samm50 S100a16 Pklr Fabp4 Penk Wbp2 Rpl10 Asic3 Ogfrl1 Tm9sf2 Dusp2 Kmt5c
